podophyllotoxin-7198
Homo sapiens, Harmonizome dataset CMAP Signatures of Differentially Expressed Genes for Small Molecules

Set type: small molecule perturbation
Association: gene-small molecule associations by differential expression of gene following small molecule perturbation
Measurement: gene expression by microarray

Increased expression (99):
HCN4, CRISPLD2, E2F4, A4GALT, LOC399491, MTCL2, H1-4, CRYBG3, COPS8, RIPOR1, SENP5, ENTREP1, TMEM63A, MYH9, DUSP4, ATXN3, TRAF3IP3, STK4, GMEB1, NOCT, ITCH, FGD1, AEN, NRSN2, CAPG,
RASSF1, DUSP1, CRKL, SMARCA4, RCAN1, MYL12A, ATXN1, TNFRSF21, SPAG8, MINK1, LPP, QKI, AFAP1, AKAP12, TTC28, ATF3, DCAF17, CTC1, SEMA4A, CLDN1, SYNGR3, MAP2K5, LPIN1, RARG, ZYX,
IDS, PPP2R5B, PDLIM7, VEGFA, GNB1L, FBRS, GBP1, KATNB1, NEAT1, NIPAL2, SRF, ITGB6, CAMTA1, FZR1, EHBP1L1, CTNS, LDLR, HMGCS1, MYL4, GLS, GRB10, MAN1A1, MBNL2, SMAD3, EGR3,
SAMD4A, ASTN2, SRI, TNFAIP1, JUN, SEMA4D, TGFB2, AREG, TPM1, MAPK11, CASP3, MAFF, F2RL1, ZFP36L1, FERMT2, ABCD4, F11R, INSIG1, TRA2A, ANTXR1, HEG1, HSPG2, MGLL, USP34

Decreased expression (100):
FAM53B THNSL1 MRPL52 POLH FGF23 WNT1 ZNF428 DAPP1 KIAA0319L CST6 C6orf47 ACADSB SCAMP5 LRFN3 CNR2 ENTPD7 ASAP1-IT1 PRMT7 LYL1 ETAA1 SETD1A MAFB MTRF1 VASH1 PLCB3
TUBB4B PLD2 BRPF1 ZNF205 SLC41A3 IFT56 JMJD4 ARMC7 CD82 IFT70A GPC3 OAS3 FBXO31 SLC22A14 CYP1A1 TBX19 MTERF4 GABRA2 BGLAP RPRM SPTLC3 KIZ LRIG1 BAHD1 MMP15
UNC119 TMEM184C PICK1 ZBTB48 TLR5 CGA BFSP1 CDADC1 MUL1 ARHGDIG MUM1 TMC5 PLEKHM2 RPL13P5 FLT4 SGK1 RAB3IL1 VPS9D1 IL17RA TRAF2 H2AC6 SESN1 SPATA7 ZNF767P LINC00115
OPRPN TIGD6 CRADD KCNN4 WDR19 TEDC2 CEP97 USB1 FOXRED2 DEAF1 CASZ1 CIDEC CCDC85C MED9 RECQL4 DSPP SDC3 IRF9 KREMEN2 RPAP1 MINDY1 DIP2A IRX4 FAM30A TUBB
